Organism: Homo sapiens
Source: Harmonizome dataset LINCS L1000 CMAP Signatures of Differentially Expressed Genes for Small Molecules
Set type: small molecule perturbation
Association: gene-small molecule associations by differential expression of gene following small molecule perturbation
Measurement: gene expression by L1000 assay

Increased expression (129):
- MXRA7 (matrix remodeling associated 7)
- GPC3 (glypican 3)
- ANKRD36B (ankyrin repeat domain 36B)
- PVALB (parvalbumin)
- IGFBP2 (insulin like growth factor binding protein 2)
- PIK3R1 (phosphoinositide-3-kinase regulatory subunit 1)
- SRPRA (SRP receptor subunit alpha)
- ZNF331 (zinc finger protein 331)
- MET (MET proto-oncogene, receptor tyrosine kinase)
- FOXC1 (forkhead box C1)
- MT1F (metallothionein 1F)
- ZNF91 (zinc finger protein 91)
- TENT5A (terminal nucleotidyltransferase 5A)
- MAN2A1 (mannosidase alpha class 2A member 1)
- PER1 (period circadian regulator 1)
- TNFAIP3 (TNF alpha induced protein 3)
- 1060P11.3
- HP (haptoglobin)
- TLE2 (TLE family member 2, transcriptional corepressor)
- TRBC1 (T cell receptor beta constant 1)
- DEPTOR (DEP domain containing MTOR interacting protein)
- CAV2 (caveolin 2)
- LCN2 (lipocalin 2)
- SOCS2 (suppressor of cytokine signaling 2)
- MGP (matrix Gla protein)
- DUSP1 (dual specificity phosphatase 1)
- APOA2 (apolipoprotein A2)
- MEF2C (myocyte enhancer factor 2C)
- ERBB4 (erb-b2 receptor tyrosine kinase 4)
- SMC1A (structural maintenance of chromosomes 1A)
- KLF9 (KLF transcription factor 9)
- CCN2 (cellular communication network factor 2)
- SERPING1 (serpin family G member 1)
- ATP2C1 (ATPase secretory pathway Ca2+ transporting 1)
- AUTS2 (activator of transcription and developmental regulator AUTS2)
- TNNT1 (troponin T1, slow skeletal type)
- CCL5 (C-C motif chemokine ligand 5)
- EIF5A (eukaryotic translation initiation factor 5A)
- ANPEP (alanyl aminopeptidase, membrane)
- EGR1 (early growth response 1)
- HACD1 (3-hydroxyacyl-CoA dehydratase 1)
- ROBO1 (roundabout guidance receptor 1)
- ACOT13 (acyl-CoA thioesterase 13)
- RBP4 (retinol binding protein 4)
- NR2F1 (nuclear receptor subfamily 2 group F member 1)
- CELF2 (CUGBP Elav-like family member 2)
- TTC3 (tetratricopeptide repeat domain 3)
- ITM2A (integral membrane protein 2A)
- NME4 (NME/NM23 nucleoside diphosphate kinase 4)
- FOSB (FosB proto-oncogene, AP-1 transcription factor subunit)
- CADM1 (cell adhesion molecule 1)
- ITGAV (integrin subunit alpha V)
- RBP1 (retinol binding protein 1)
- ATF3 (activating transcription factor 3)
- MXI1 (MAX interactor 1, dimerization protein)
- COLEC12 (collectin subfamily member 12)
- DSP (desmoplakin)
- MCFD2 (multiple coagulation factor deficiency 2, ER cargo receptor complex subunit)
- IFITM2 (interferon induced transmembrane protein 2)
- AHSG (alpha 2-HS glycoprotein)
- NR4A2 (nuclear receptor subfamily 4 group A member 2)
- AP3S1 (adaptor related protein complex 3 subunit sigma 1)
- CCL20 (C-C motif chemokine ligand 20)
- ADD3 (adducin 3)
- BAG2 (BAG cochaperone 2)
- ADA (adenosine deaminase)
- TFPI2 (tissue factor pathway inhibitor 2)
- BID (BH3 interacting domain death agonist)
- SLC39A8 (solute carrier family 39 member 8)
- GPX3 (glutathione peroxidase 3)
- ZIC1 (Zic family zinc finger 1)
- WFDC2 (WAP four-disulfide core domain 2)
- OLFM1 (olfactomedin 1)
- MARCHF6 (membrane associated ring-CH-type finger 6)
- NQO2 (N-ribosyldihydronicotinamide:quinone dehydrogenase 2)
- RCBTB2 (RCC1 and BTB domain containing protein 2)
- DUSP6 (dual specificity phosphatase 6)
- NIBAN1 (niban apoptosis regulator 1)
- CTSV (cathepsin V)
- STC1 (stanniocalcin 1)
- XIST (X inactive specific transcript)
- CTNNAL1 (catenin alpha like 1)
- LAMP3 (lysosome associated membrane protein 3)
- SERPINE2 (serpin family E member 2)
- SERPINF1 (serpin family F member 1)
- VWA5A (von Willebrand factor A domain containing 5A)
- PTGS1 (prostaglandin-endoperoxide synthase 1)
- JUN (Jun proto-oncogene, AP-1 transcription factor subunit)
- CAPG (capping actin protein, gelsolin like)
- CEP70 (centrosomal protein 70)
- GNAI1 (G protein subunit alpha i1)
- IGFBP7 (insulin like growth factor binding protein 7)
- MSN (moesin)
- SMARCA1 (SNF2 related chromatin remodeling ATPase 1)
- CFB (complement factor B)
- CYBA (cytochrome b-245 alpha chain)
- YPEL5 (yippee like 5)
- TXNIP (thioredoxin interacting protein)
- IL2RG (interleukin 2 receptor subunit gamma)
- PDLIM1 (PDZ and LIM domain 1)
- FST (follistatin)
- IRS1 (insulin receptor substrate 1)
- IFITM1 (interferon induced transmembrane protein 1)
- TYROBP (transmembrane immune signaling adaptor TYROBP)
- IFRD2 (interferon related developmental regulator 2)
- APOB (apolipoprotein B)
- MFAP5 (microfibril associated protein 5)
- NR3C1 (nuclear receptor subfamily 3 group C member 1)
- CHI3L1 (chitinase 3 like 1)
- ANXA1 (annexin A1)
- FHL1 (four and a half LIM domains 1)
- MXRA5 (matrix remodeling associated 5)
- PTN (pleiotrophin)
- ARHGDIB (Rho GDP dissociation inhibitor beta)
- OSMR (oncostatin M receptor)
- IDO1 (indoleamine 2,3-dioxygenase 1)
- THBS4 (thrombospondin 4)
- SF3B1 (splicing factor 3b subunit 1)
- WWTR1 (WW domain containing transcription regulator 1)
- CD3D (CD3 delta subunit of T-cell receptor complex)
- ABCA1 (ATP binding cassette subfamily A member 1)
- PLS1 (plastin 1)
- COL1A2 (collagen type I alpha 2 chain)
- ALDH5A1 (aldehyde dehydrogenase 5 family member A1)
- AIF1 (allograft inflammatory factor 1)
- PITPNC1 (phosphatidylinositol transfer protein cytoplasmic 1)
- PGGHG (protein-glucosylgalactosylhydroxylysine glucosidase)
- FAM8A1 (family with sequence similarity 8 member A1)
- PAK1 (p21 (RAC1) activated kinase 1)

Decreased expression (115):
- ADO (2-aminoethanethiol dioxygenase)
- AKR1B10 (aldo-keto reductase family 1 member B10)
- ARPP19 (cAMP regulated phosphoprotein 19)
- ATP1B1 (ATPase Na+/K+ transporting subunit beta 1)
- B4GALT5 (beta-1,4-galactosyltransferase 5)
- BLCAP (BLCAP apoptosis inducing factor)
- BLMH (bleomycin hydrolase)
- C2CD5 (C2 calcium dependent domain containing 5)
- CA2 (carbonic anhydrase 2)
- CACNA1D (calcium voltage-gated channel subunit alpha1 D)
- CALM1 (calmodulin 1)
- CALML3 (calmodulin like 3)
- CASC3 (CASC3 exon junction complex subunit)
- CCDC47 (coiled-coil domain containing 47)
- CCNA2 (cyclin A2)
- CDC20 (cell division cycle 20)
- CDK1 (cyclin dependent kinase 1)
- CEACAM5 (CEA cell adhesion molecule 5)
- CKS1B (CDC28 protein kinase regulatory subunit 1B)
- CLGN (calmegin)
- CSE1L (chromosome segregation 1 like)
- CSTF1 (cleavage stimulation factor subunit 1)
- CXCL12 (C-X-C motif chemokine ligand 12)
- CYP1B1 (cytochrome P450 family 1 subfamily B member 1)
- DAG1 (dystroglycan 1)
- DCK (deoxycytidine kinase)
- DDX3Y (DEAD-box helicase 3 Y-linked)
- DHCR24 (24-dehydrocholesterol reductase)
- DIPK1A (divergent protein kinase domain 1A)
- DNAJA3 (DnaJ heat shock protein family (Hsp40) member A3)
- DNAJB1 (DnaJ heat shock protein family (Hsp40) member B1)
- EIF1AY (eukaryotic translation initiation factor 1A Y-linked)
- EXT1 (exostosin glycosyltransferase 1)
- FGFR2 (fibroblast growth factor receptor 2)
- GCH1 (GTP cyclohydrolase 1)
- GDI2 (GDP dissociation inhibitor 2)
- GPX2 (glutathione peroxidase 2)
- H2AZ1 (H2A.Z variant histone 1)
- HK1 (hexokinase 1)
- HSD17B2 (hydroxysteroid 17-beta dehydrogenase 2)
- HSP90AA1 (heat shock protein 90 alpha family class A member 1)
- HSPA1A (heat shock protein family A (Hsp70) member 1A)
- HSPA8 (heat shock protein family A (Hsp70) member 8)
- HSPH1 (heat shock protein family H (Hsp110) member 1)
- ICMT (isoprenylcysteine carboxyl methyltransferase)
- INHBB (inhibin subunit beta B)
- JCHAIN (joining chain of multimeric IgA and IgM)
- JMJD6 (jumonji domain containing 6, arginine demethylase and lysine hydroxylase)
- KMO (kynurenine 3-monooxygenase)
- KRT14 (keratin 14)
- KRT15 (keratin 15)
- KRT23 (keratin 23)
- KRT81 (keratin 81)
- LBR (lamin B receptor)
- LGALS4 (galectin 4)
- LIMCH1 (LIM and calponin homology domains 1)
- LRIG1 (leucine rich repeats and immunoglobulin like domains 1)
- MAGEA3 (MAGE family member A3)
- MALT1 (MALT1 paracaspase)
- MED24 (mediator complex subunit 24)
- MMP11 (matrix metallopeptidase 11)
- MSL1 (MSL complex subunit 1)
- MSMB (microseminoprotein beta)
- MTHFD2 (methylenetetrahydrofolate dehydrogenase (NADP+ dependent) 2, methenyltetrahydrofolate cyclohydrolase)
- MYC (MYC proto-oncogene, bHLH transcription factor)
- NAA38 (N-alpha-acetyltransferase 38, NatC auxiliary subunit)
- NET1 (neuroepithelial cell transforming 1)
- NKX3-1 (NK3 homeobox 1)
- NPY1R (neuropeptide Y receptor Y1)
- OPN3 (opsin 3)
- PBX1 (PBX homeobox 1)
- PCNA (proliferating cell nuclear antigen)
- PNP (purine nucleoside phosphorylase)
- PPP3CB (protein phosphatase 3 catalytic subunit beta)
- PSMD3 (proteasome 26S subunit, non-ATPase 3)
- PTPRN2 (protein tyrosine phosphatase receptor type N2)
- RAB22A (RAB22A, member RAS oncogene family)
- RAE1 (ribonucleic acid export 1)
- RIN2 (Ras and Rab interactor 2)
- RNPS1 (RNA binding protein with serine rich domain 1)
- RPL22 (ribosomal protein L22)
- RPS4Y1 (ribosomal protein S4 Y-linked 1)
- RRBP1 (ribosome binding protein 1)
- RRM2 (ribonucleotide reductase regulatory subunit M2)
- RTN1 (reticulon 1)
- RYBP (RING1 and YY1 binding protein)
- SCAND1 (SCAN domain containing 1)
- SLC12A2 (solute carrier family 12 member 2)
- SLC2A1 (solute carrier family 2 member 1)
- SLC7A1 (solute carrier family 7 member 1)
- SLPI (secretory leukocyte peptidase inhibitor)
- SMC4 (structural maintenance of chromosomes 4)
- SPINK1 (serine peptidase inhibitor Kazal type 1)
- SRSF5 (serine and arginine rich splicing factor 5)
- ST7 (suppression of tumorigenicity 7)
- STAU1 (staufen double-stranded RNA binding protein 1)
- TDO2 (tryptophan 2,3-dioxygenase)
- TIMM9 (translocase of inner mitochondrial membrane 9)
- TM9SF3 (transmembrane 9 superfamily member 3)
- TOP2A (DNA topoisomerase II alpha)
- TRIB3 (tribbles pseudokinase 3)
- TXLNA (taxilin alpha)
- TXNRD1 (thioredoxin reductase 1)
- TYMS (thymidylate synthetase)
- UBE2C (ubiquitin conjugating enzyme E2 C)
- UBE2I (ubiquitin conjugating enzyme E2 I)
- UBE3C (ubiquitin protein ligase E3C)
- USP22 (ubiquitin specific peptidase 22)
- VAPB (VAMP associated protein B and C)
- WIPF2 (WAS/WASL interacting protein family member 2)
- XBP1 (X-box binding protein 1)
- YWHAB (tyrosine 3-monooxygenase/tryptophan 5-monooxygenase activation protein beta)
- ZMIZ1 (zinc finger MIZ-type containing 1)
- ZNF217 (zinc finger protein 217)
- ZWINT (ZW10 interacting kinetochore protein)

Set: BRD-K87909389_alvocidib_SKBR3_24_h_3.33_um
